Organism: Rattus norvegicus
Source: Enrichr library DrugMatrix
Set type: genes differentially expressed in rat or human cells and tissues after a compound
Resource: https://ntp.niehs.nih.gov/drugmatrix/

Up-regulated or higher (336):
Mybpc3, Sfr1, Pnpla2, Hdip1, Mrpl30, Rbm3, Penk, Mlip, Rangrf, Samm50, C10h17orf58, Ppp1cb, Ndufa5, Sorbs2, Cryab, Cox7a2l, Rtn4, Hspb7, Tagln, Krcc1, Apoo, Ldha, Bfar, Purg, Ran,
Snrnp27, Adprhl1, Guk1, Klc1, Tgoln2, Myl3, Bola1, Mrpl28, Gyg1, Ctla2a, Bag2, Ntmt1, Selenow, Psenen, Hmgb1, Dcn, Vdac2, Med21, Tpm2, Rpsa, Msrb1, Atp5mf, Clu, Asb8, Cdkn1a,
Actr10, Klhl41, Lamtor4, Lyz2, Arel1, Nop10, Cavin3, Hmgn1, Abra, Fhl1, Mrpl11, Tsen34, Nqo1, Tmem147, Lmcd1, Uxt, Anxa5, Dram2, Dhdds, Abhd18, Bud31, Cox7b, Polr2f, Itgb1bp1, Cd36,
Nfe2l2, Pmvk, Cisd3, Oas1k, Smagp, Anapc11, Fmc1, Nnt, Nit2, Mrps14, Kank1, Sod2, Tmcc2, Tcp11l2, Cib1, Bex3, Tnni3, Cipc, Card19, Ccni, Tgm2, Timm8a1, Mrpl21, Hspe1, Babam2,
Prph, Dmac1, Washc3, Mrpl53, Neurl2, Tceal9, Tcp1, Decr1, Chrac1, Ndufb5, Gpnmb, S100a16, Pdlim3, Ap1s2, Cox6a2, Use1, Atp5mc2, Eif3g, Vamp5, Vdac3, Arpin, Emc10, Uba2, Usp28, S100a4,
Atp5po, Spp1, Hprt1, Mrpl32, Gabarap, Ndufv2, Tmed9, Nol3, Sesn1, Rexo2, Hadhb, Sorbs1, Fyttd1, Rps19, Ybx3, Ece1, Isca1, Ankmy2, Cox17, Psmb3, Rbis, Mrps23, Cops4, Ca14, Gadd45a,
Ccl6, Fam162a, Lamp1, Mif, Micos10, Etfb, Cisd2, Alox15, Fam111a, Tprg1l, Ccn2, S100a13, S100a1, Npy, Tnfrsf12a, Fabp4, Rnase4, Echdc2, Psma4, Rpl12, Rpl39, Btf3, Wbp2, Anxa1, Uqcrh, Rpl10,
Myot, Rps20, Eif2s1, Hltf, Mrps16, Sertad1, Psma5, Eif3h, Atp6v0b, Rpl10a, Dnpep, Mrpl14, Ifngr1, Mrps35, Lrp1, Lmod2, Mrpl9, Ccdc80, Urod, Trir, Timm10, Churc1, Pdk4, Bzw2, Commd6,
Lgals3, Echs1, Tmem256, Rps17, Sparcl1, Tubb4b, Spink8, Acot13, Clic2, Tsc22d1, Habp4, Rnasek, Mrpl41, Rps11, Psmb4, Commd8, Tmem50a, Ppp2ca, S100a9, Hmgn3, Vrk3, Txnip, Skic8, Cstb, Gbe1,
Irx4, Ankrd13c, Eef1b2, Ptp4a3, Nrbp2, Crat, Mcee, Aldh6a1, Rps6, Park7, Phpt1, Rack1, Pfdn1, Spop, Serping1, Rpl35a, Smim7, Lrrfip1, Bpgm, Ivns1abp, Casq1, Nsa2, Txn1, Pacc1, Ltap1,
Pfdn5, Mmp14, Ldhal1, Acot9, Rps3a, Rpl23, Laptm4b, Psme1, Grpel1, Dnajc9, Mat2b, Mgp, Cox8b, Pyroxd2, Rpl32, Ppp1r12c, G0s2, Mgmt, Sat2, Ddc, Rnps1, Pdp1, RGD1561181, Arl8b, Pdlim5,
Timm13, Atp5mc3, Tceal8, Atp5f1c, Snrpel1, Gpihbp1, Abcf2, Acat1, Selenoh, Rps10, Acta1, Rps15, Slc16a1, Rarres2, Ctsh, Ciao2a, Gsta3, Cmbl, Ldaf1, Nedd8, Bckdhb, Psmc2, Ttc1, Tbca, Src,
Itpa, Chchd3, Rtl8a, Mrps25, Postn, Mrpl16, Mdh2, Perp, LOC494529, Atp5f1d, Vwf, Cisd1, Nudt7, Uqcc2, Plbd1, Alas2, Rpl29, Dstn, Txndc12, Pxmp4, Tyrobp, Scp2, Alkbh3, Rab5if, Acadl,
Cope, Hmga2, Vmp1, Gnao1, Spon1, Pde4dip, Ndufb11, Pmpca, Stmp1, Plac8

Down-regulated or lower (264):
Abcc1, Abcf1, Acaa2, Acadm, Acadvl, Ackr3, Acox1, Acsl1, Acta2, Actn2, Adamtsl4, Adora3, Afg3l2, Agrn, Ahdc1, Aifm1, Akr1b1, Aldh3a2, Anapc5, Ap2m1, Apln, Aqp7, Araf, Arhgap21, Arl2bp,
Atp1b1, Atp2b1, Atp5f1a, Atp5pb, Bag3, Banf1, Bmal1, Bola3, Bsg, C1qbp, Camk2g, Casq2, Cav1, Cavin1, Ccdc141, Ccng1, Cd74, Cdk5rap1, Cdv3l1, Chpt1, Chst10, Ckm, Clcn1, Clpx, Cltc,
Coa5, Col4a5, Col5a1, Col6a3, Cox10, Cpd, Cs, Csde1, Cstpp1, Cxxc5, Ddx1, Ddx6, Dennd5a, Desi2, Dhrs7c, Dlat, Doc2g, Dock9, Dsp, Dusp7, Dync1i2, Dyrk2, Egln1, Egln3, Eln,
Faap24, Fhl2, Foxa3, Fth1, Galnt2, Gars1, Gdi2, Gja1, Glod5, Gpc1, Gpx3, Gstp1, Hadh, Hand1, Hhatl, Hipk2, Hk1, Hnrnpk, Hopx, Hrg, Hspa5, Hspa8, Hspb6, Ibsp, Id1,
Idh3g, Igfbp5, Immt, Inhbe, Ints13, Isg20l1, Itga7, Jup, Kat2b, Kcnk3, Kdelr1, Klf4, Kmt2b, Kmt5a, Lamtor1, Ldb3, Ldhb, Litaf, Lix1l, LOC120102456, LOC685548, LOC690109, Lrpprc, Ltbp4, Lum,
Macrod1, Mag, Man1c1, Map3k12, Mdh1, Mef2a, Mfn2, Mmp15, Mmp2, Mpc1, Mrfap1, Mrpl17, Mrps5, Mtus1, Mxd4, Myadm, Mylk3, Ndufa10l1, Ndufa3, Ndufaf8, Ndufb8, Ndufs2, Ndufs7, Nedd4, Ngdn,
Nlgn2, Notch1, Nptxr, Nrep, Nudt4, Obscn, Otud4, Oxa1l, P4hb, Pabir1, Pacsin2, Pank4, Pccb, Pcmtd2, Pcsk6, Pdia3, Pdk2, Pecr, Pfkm, Pgk1, Phlda1, Phospho1, Pln, Plpp3, Pmm2,
Popdc2, Ppa1, Ppif, Ppp1cc, Ppp1r14c, Ppp1r18, Ppp1r3c, Ppp2r1b, Ppp3ca, Prkag1, Prkar2a, Psmc5, Psmd11, Psmd2, Psmd4, Ptgis, Pts, Pttg1ip, Puf60, Pxdn, Qki, Rad23b, Raly, Ramp2, Rcan2,
Rd3l, Retsat, Rgs5, Rims1, Rmnd5a, RT1-Da, Rtn2, Rxrg, Sdcbp, Sdhd, Selenop, Septin4, Serpinh1, Sert1, Shank3, Slc25a20, Slc25a3, Slc25a4, Slc2a4, Slc30a9, Slc38a2, Slc48a1, Smad5, Snw1, Sox18,
Sparc, Sptbn1, Stard7, Sub1, Suclg1, Tacr1, Tagln2, Tcf4, Tfrc, Thada, Tjp1, Tle5, Tmem14c, Tmem50b, Tmem82, Tmpo, Tns1, Tob2, Tpd52l1, Tpm4, Tpt1, Trak1, Trim72, Tsc22d4, Tspan12,
Ttyh3, Tuba1b, Uqcc1, Uqcrc2, Vegfa, Vim, Vps51, Wipf1, Wsb2, Ywhag, Ywhah, Zbtb7a, Zeb1, Zfp36l1

Set: Doxorubicin-4 mg/kg in Saline-Rat-Heart-28d
